# Auranofin_CHP-212

Organism: Homo sapiens
Source: Harmonizome dataset Tahoe Therapeutics Tahoe 100M Perturbation Atlas
Set type: drug perturbation
Association: gene-drug perturbation associations by differential expression of gene following drug perturbation
Measurement: gene expression by RNA-seq

Auranofin perturbation in CHP-212 cell line (Tahoe Therapeutics)

Increased expression (100):
FAM13A HELZ NAMPT MEIS2 TOP2A MEF2A GBE1 ADGRG6 HIF1A HMGB2 HSP90AA1 NPEPPS RBPJ FNBP1 IGF2 PLAT SOS1 FNDC3B ITPRID2 MARCHF6 AKAP12 OGA MAP1B SRP54 WDR45B
AKT3 PPP2R5E SSBP2 USP3 GNA13 DDIT4 PFKFB4 DSCAM FOXO3 GPC5 ZNF654 MAP3K1 UBR5 ZNF148 CD36 MLLT10 HNRNPM YME1L1 BTAF1 DHX9 MARK3 SETD2 WAC GOLGA4 DYNC2H1
CDH10 DHX15 ETNK1 AOPEP ASPM PIP5K1A DDX3Y PUM2 KDM3A ARRDC3 MBD5 ZMYM2 WDR43 RBM25 ARHGEF12 CD46 CENPF RAB18 AKAP10 TPR GARS1 RNF145 TANC1 MSMO1 PSME4
RAB6A PAPOLA MXI1 CENPC ARID4B BAZ2A YWHAZ EGLN1 PJA2 PCNX1 SUCO NEK7 NUP58 PPP1CB SERINC1 PRPF40A SEC23A LCORL SLMAP ADAM9 DENND4C SYNCRIP TP53BP1 NRIP1 REV3L

Decreased expression (100):
DDX1, LSAMP, VCL, NALF1, ACTG1, VIM, RPS6, RPL23, TPT1, GAPDH, EXT1, TMSB10, RPL35A, HSP90B1, SYT1, NRG1, FMN1, PTMA, RPL34, RPLP1, BPTF, RPL31, RPS24, LINGO2, IMMP2L,
PTPRD, RPS8, RPL19, MCL1, NPAS2, THSD4, FTL, BCAS3, RPS19, TPM4, RPL9, RPS3, RPL37A, RPS12, EGR1, LRFN5, TIMP3, RPS23, RPL7A, PDE4D, RABGEF1, ENO1, TPM1, RPS14, N4BP2L2,
AEBP2, RPL11, ZNF804A, NDRG1, SLC38A2, RPS17, PRKCA, ZSWIM6, GREM2, MYO1E, RPS16, RPS29, IER3, SLIT2, LPP, PABPC1, EFNA5, RPS27A, RPS13, RPL13A, GOLGB1, RPL26, RPLP2, EEF1D, RPL7,
RPL27, CUX1, COL1A1, RPL12, RPS27, VDAC1, RPL37, CADM2, FRMD4A, HSPA5, SIK2, AGAP1, PITPNC1, FN1, RNF213, ZFAND3, RPS20, ATRX, ATXN1, ZKSCAN1, S100A9, LOC102724023, GPC6, ANK3, IGFBP3
